Organism: Homo sapiens
Source: KEA3, L1000FWD kinase drug targets library
Content: genes that change under drugs that target the kinase (L1000)

Genes (462):
PLP1, HSPA6, PQBP1, FLNC, PROM1, PLN, ELANE, MUC4, TMEM47, REXO2, PTPRO, LOX, IFIT1, COL15A1, PTDSS1, CDH11, RNASE4, CCDC86, INSR, NPTX2, OAS1, KRT17, RAP2C, ST6GALNAC5, SFTPC,
EVI2A, GLO1, SCD, STC2, ARF4, COX5B, SFTPB, PTGS2, HNMT, NOX4, RAPGEF5, DMD, TYRP1, FBLN1, ADA2, PIP, ASPN, NAT1, CXCL1, SOBP, TRPM4, IFIT2, KPNA2, POSTN, UBXN4,
CD81, MT1F, PLCB3, RBCK1, MARCKS, ASF1A, HLA-DQA1, CLDN7, SORD, TRIB3, LBH, PLAGL1, EFHD1, MTERF3, FOSB, HSPB8, RARRES1, BAALC, COL10A1, CTNND2, CEACAM6, TACSTD2, SMURF2, TNFSF10, PFDN5,
EIF5, ARG1, PMEL, OPN3, ANXA3, TMPRSS11E, CD27, AK4, HK2, IGFBP2, DHCR24, FGL2, MSLN, MT2A, IDH3G, CREB1, DMXL2, UXS1, IL18, HMGCS1, FN1, PCDH9, CD24, PXMP2, ANXA4,
BMP2, NANOG, TCF7L2, ECM1, CLEC7A, PEG3, EAPP, BNC2, ANAPC13, LHX2, CACNB2, SLC7A1, CROT, CEACAM8, IFT57, TCTA, SERPINB6, TAC1, AKAP13, CCR7, PPP2R5E, LGALS1, CLEC2B, POLD4, DST,
HSPA1A, SLIT2, C1QA, HOPX, SPARCL1, PLIN2, OSBPL10, DCK, TUBB6, H2BC8, CCL20, DLC1, PCDH17, GSAP, MT1HL1, TIMM9, EPS8, CEACAM7, CRAT, CEBPG, RNF24, KRT4, UCP2, GBP1, CNTN1,
FKBP11, KLK10, GDF15, APLP2, FGG, PPFIBP2, OLFML2A, COX7B, CLIC4, F5, MED13, MARS1, STX7, CCDC47, COL4A1, COL4A5, SLC38A1, LYST, PER3, PLBD1, RPS4Y1, PDGFC, FGFBP1, GNAS, CMAHP,
CTSH, PLXND1, SELENOW, OGA, ANGPT1, IFI30, MS4A3, MSRB1, PLEKHB1, SLC2A10, MEG3, TCL1A, MAFB, HAPLN1, ZW10, FBXO11, CAPN3, KDM6A, CLPTM1, SLC12A8, PGK1, MN1, FBP1, PRKCB, XYLT1,
PFN2, CD47, MEF2C, MTDH, NQO1, CHMP4A, TMSB15A, NELL2, RALBP1, RORA, ACVR1, CYTIP, GP2, STC1, CDKN1C, C1QB, SLC26A2, CCN3, PKD2, PPP2R3A, TARS1, LTF, SPINK1, ESRP1, VLDLR,
TM9SF3, THAP11, COPS2, ADAMTS1, MGLL, KCNJ16, MST1L, NFATC3, ARID4B, CKAP4, PDGFRA, PLCB4, ATP2B4, PENK, LAMP1, GPM6A, BMP4, QPRT, PBX3, RUBCNL, TRDV3, CXCL14, FGFR3, CTDSP2, CLDN3,
LGALS4, MYCL, GATA3, CFD, UMOD, LTBP3, WT1, BTG3, ISG15, NRCAM, EXOSC4, ANXA2, RSL1D1, KLK11, GYG1, PHLDA1, GPNMB, ADGRG2, RGS2, PAEP, SPRY4, SLC7A11, TSPAN13, PIR, RASSF2,
MUC16, COL6A2, ZBTB35, PIK3R1, ALOX5, PEG10, GMPR, MNDA, IKZF1, CKLF, TCN1, FST, ANXA5, PRKACB, HLA-DQB1, RTP4, DCT, GSE1, PLSCR3, IFIT3, ATP9A, FADS1, PLEKHM1, DUSP2, PRDX3,
LAT2, S100A9, DAPK1, MLANA, IGFBP7, IGKC, PTHLH, MUC5B, MT1E, IGKV4-1, RAB29, FBXL12, SLC12A2, ATP6V0E2, OXA1L, ELF3, ACTN1, CREB3L2, TFPI2, CP, MYB, JUND, MAP7, NCALD, DLK1,
KCNK3, CXCL3, ATOX1, FADS2, S100A7, SERPINE2, CDKN1B, CCT2, HDAC6, TSPAN7, CEACAM5, AGR2, XIST, HOXC6, PSMA2, CPA3, APOBEC3A, NOP53, SCG5, MT1X, TTC3, HERC5, GSTA1, NQO2, AGAP1,
SPINK2, SELE, TJP2, MECOM, OLFM1, TBC1D9, NBL1, MALL, CA2, PKIG, PITPNC1, PLPP2, NEDD9, TGM2, ENTPD1, SERPINB1, CLC, CPE, ATP8A1, HCP5, PMEPA1, SYNE1, ST3GAL6, DNAJB6, PAPSS2,
ZBED2, CES2, TRD, FAM13A, MUC5AC, CXCL5, IRS2, GATM, NPM1, IDE, PCSK5, GCH1, RPS27L, HDHD3, OASL, CRISP3, TNFAIP8, IGL, GIMAP4, LYZ, KLF2, FCER1A, LRRN3, KIF5C, SQSTM1,
SATB2, CADM1, PRUNE2, RO60, TFF3, SLC26A3, COMMD9, CLEC11A, FCN1, AP3M2, FOLR1, MME, IGF2BP3, TXNDC9, VPS13B, CFB, ATP1A2, LORICRIN, DSP, NAMPT, CDC20, CALCA, CNBP, RRP8, IRAK3,
CLIC5, IL6ST, STYK1, RNF167, TCF4, FOXC1, APOC2, ECM2, KLF5, MAGEA3, LIMCH1, XK, CLNS1A, SCGB1A1, EMG1, STAR, CLEC4A, WASHC4, TMEM100, SLC7A7, SSR4, KAZN, SGSH, SRC, IFITM3,
CDKN1A, BBOX1, SNN, LDLR, CXADR, NCAM1, ADH5, AKR7A2, IGFBP5, CPVL, RNF128, NLGN4X

Set: FGFR1.FLT1.KDR CPC014 A375 6H:BRD-K28428262-001-01-7:10
